Gene set: BRD-K61776140_-666_MCF7_6.0_h_10.0_um
Species: Homo sapiens
Database: Harmonizome dataset LINCS L1000 CMAP Signatures of Differentially Expressed Genes for Small Molecules
Set type: small molecule perturbation
Association: gene-small molecule associations by differential expression of gene following small molecule perturbation
Measurement: gene expression by L1000 assay

Increased expression (34):
LY96, ASS1, FKBP14, MSMO1, JUN, RHOB, TNFAIP6, MYC, KDELR3, 1060P11.3, GADD45B, LDLR, MT1X, LYZ, FADS1, INSIG1, TSC22D3, CAVIN3, DDIT4, SLC2A3, DHCR7, CYP1B1, IER3, HMGCS1, WIPI1,
DNAJB9, DDIT3, LEF1, DUSP5, TMT1A, OLFML2B, BHLHE41, HOXC6, HOXC10

Decreased expression (6):
- AKR1C1 (aldo-keto reductase family 1 member C1)
- CA2 (carbonic anhydrase 2)
- MME (membrane metalloendopeptidase)
- PBX3 (PBX homeobox 3)
- PFKP (phosphofructokinase, platelet)
- TENT5A (terminal nucleotidyltransferase 5A)
